# BRD-K60297835_-666_A375_6.0_h_10.0_um

Organism: Homo sapiens
Source: Harmonizome dataset LINCS L1000 CMAP Signatures of Differentially Expressed Genes for Small Molecules
Set type: small molecule perturbation
Association: gene-small molecule associations by differential expression of gene following small molecule perturbation
Measurement: gene expression by L1000 assay

Increased expression (43):
- RPL37A (ribosomal protein L37a)
- TM4SF1 (transmembrane 4 L six family member 1)
- FBP1 (fructose-bisphosphatase 1)
- DUSP10 (dual specificity phosphatase 10)
- RPL38 (ribosomal protein L38)
- CHI3L1 (chitinase 3 like 1)
- PRKCA (protein kinase C alpha)
- TSC22D1 (TSC22 domain family member 1)
- APOD (apolipoprotein D)
- RGS10 (regulator of G protein signaling 10)
- AKR1C1 (aldo-keto reductase family 1 member C1)
- CCNA1 (cyclin A1)
- NCF2 (neutrophil cytosolic factor 2)
- GDF15 (growth differentiation factor 15)
- RGCC (regulator of cell cycle)
- FN1 (fibronectin 1)
- 1060P11.3
- KRT7 (keratin 7)
- WEE1 (WEE1 G2 checkpoint kinase)
- LEF1 (lymphoid enhancer binding factor 1)
- COLEC12 (collectin subfamily member 12)
- BASP1 (brain abundant membrane attached signal protein 1)
- SDC4 (syndecan 4)
- CSGALNACT1 (chondroitin sulfate N-acetylgalactosaminyltransferase 1)
- RGS2 (regulator of G protein signaling 2)
- MMD (monocyte to macrophage differentiation associated)
- MYO1B (myosin IB)
- LGALS3 (galectin 3)
- ABCC3 (ATP binding cassette subfamily C member 3)
- DYRK3 (dual specificity tyrosine phosphorylation regulated kinase 3)
- CD24 (CD24 molecule)
- TPD52L1 (TPD52 like 1)
- CXADR (CXADR cell adhesion molecule)
- KRT18 (keratin 18)
- ARG2 (arginase 2)
- SMAD3 (SMAD family member 3)
- IL1B (interleukin 1 beta)
- CRABP2 (cellular retinoic acid binding protein 2)
- LDOC1 (LDOC1 regulator of NFKB signaling)
- PPP1R3C (protein phosphatase 1 regulatory subunit 3C)
- LGALS4 (galectin 4)
- PTGIS (prostaglandin I2 synthase)
- AKR1C3 (aldo-keto reductase family 1 member C3)

Decreased expression (11):
CCND2, CDV3, DDX39A, GPM6B, LTF, MAGEA6, PLTP, PNN, SLC47A1, TFF1, VCAM1
